Experiment: PRDM14 KO MOUSE GSE45507 CREEDSID GENE 3106 UP
Species: Mus musculus (genes given as human orthologs)
Database: ChEA3 benchmark signatures
Content: genes that go up after a single transcription factor is knocked out, knocked down or overexpressed (GEO study)

Genes (209):
MAP10, SAA3P, NAPRT, AHI1, ZFPM2, NFYB, RHOBTB3, LPAR4, H2AX, FOLR1, RFTN1, MDK, BEX2, TCFL5, EGR1, WDR93, CTSZ, TSPYL3, ADAM23, TRIM36, ADGRA3, NIBAN2, TCEA3, PYCR2, PTP4A3,
PAOX, AP1M2, FSTL1, RSPH4A, ITM2A, KLF7, FBXO27, PRKACB, OGFRL1, ARMCX2, TAGLN3, RCAN3, GPR83, CDC42EP3, GNG10, NENF, SNX24, KRTCAP3, PI4K2B, RCN3, PEX2, L1TD1, EXOC3L1, ERAS, ECHDC2,
CD276, TFAP2A, DHRSX, LXN, CTPS2, BAIAP2L1, HS2ST1, NAV1, GHR, MCEE, OAT, GPX8, THY1, FAH, GFER, LSR, PRMT2, BCL10, CDR2, PRCP, SCN3A, CHD9, LENG9, AIRE, LURAP1L,
TCEAL8, NT5DC2, AGPAT4, RLIM, PAIP1, F2RL1, SBK1, URAHP, CHRNA9, COL9A3, TSHZ3, HS6ST2, ZIC3, FSCN1, AKR1B10, SELENOF, DAPK1, ATXN1L, CDH4, ITPRIPL1, TXNDC5, PPP2R3C, ESRP1, CGNL1, PTER,
PTGIS, PLIN3, EMP3, RASSF3, BST2, DCUN1D4, MTA3, RBBP7, DMPK, COL4A1, IRAG2, GNAS, RNASE4, FAM111A, NIN, KCNK6, SH3GLB1, DNMT3L, ZP3, ETV2, ASB13, PITX2, PMAIP1, PRICKLE2, PAK1,
AMOTL1, SELENOI, CHST8, MIA, SCCPDH, GPC1, ITPR1, NDN, KLF6, PDK1, ERCC5, ANXA3, DCBLD1, SHCBP1, EVA1C, CHST2, LMO4, HSD17B11, SATB1, SERPINE2, LRRFIP1, TNK1, CFP, TSPAN17, GLO1,
GPRC5A, SOX11, LEFTY1, ST6GAL1, SAMD9L, STAB1, MYL11, TMEM263, CXCL12, CDKN3, KHDRBS1, LRIG3, NLRC4, TIMM21, BEND3, NT5E, WNT5B, POMGNT2, CLDN6, AK4, GJA1, SH3BGRL, ENOX1, RERG, GRSF1,
LDHA, RBP1, H1-2, UTF1, ANK1, BMP4, MARCKS, HMGXB4, EPHA2, PDPN, MGST3, ZFHX3, PPP1R9A, SRI, NODAL, OTX2, MEIS2, DOK2, DNMT3B, ARHGEF3, WNT8A, LPAR6, PDCL, GNG2, SLC1A3,
MMP14, ROBO4, TMEM132A, MND1, ANXA2, BAG3, SETBP1, LEFTY2, MYO6
